BRD-K57457519_-666_HEPG2_6.0_h_10.0_um
Homo sapiens, Harmonizome dataset LINCS L1000 CMAP Signatures of Differentially Expressed Genes for Small Molecules

Set type: small molecule perturbation
Association: gene-small molecule associations by differential expression of gene following small molecule perturbation
Measurement: gene expression by L1000 assay

Increased expression (78):
- 1060P11.3
- ADAM9 (ADAM metallopeptidase domain 9)
- ADM (adrenomedullin)
- AKAP12 (A-kinase anchoring protein 12)
- ALDH1A3 (aldehyde dehydrogenase 1 family member A3)
- ATF3 (activating transcription factor 3)
- CADM1 (cell adhesion molecule 1)
- CCL5 (C-C motif chemokine ligand 5)
- CCN1 (cellular communication network factor 1)
- CCN2 (cellular communication network factor 2)
- CD300A (CD300a molecule)
- CD52 (CD52 molecule)
- CD55 (CD55 molecule (Cromer blood group))
- CD9 (CD9 molecule)
- CDKN1A (cyclin dependent kinase inhibitor 1A)
- CHIC2 (cysteine rich hydrophobic domain 2)
- CXADR (CXADR cell adhesion molecule)
- DUSP1 (dual specificity phosphatase 1)
- DUSP2 (dual specificity phosphatase 2)
- DUSP5 (dual specificity phosphatase 5)
- DUSP6 (dual specificity phosphatase 6)
- EDN1 (endothelin 1)
- F2RL1 (F2R like trypsin receptor 1)
- FABP4 (fatty acid binding protein 4)
- FAIM (Fas apoptotic inhibitory molecule)
- FCMR (Fc mu receptor)
- FOSL1 (FOS like 1, AP-1 transcription factor subunit)
- FSD1 (fibronectin type III and SPRY domain containing 1)
- GAL (galanin and GMAP prepropeptide)
- GEM (GTP binding protein overexpressed in skeletal muscle)
- H2BC5 (H2B clustered histone 5)
- HDAC9 (histone deacetylase 9)
- HES1 (hes family bHLH transcription factor 1)
- HSPA13 (heat shock protein family A (Hsp70) member 13)
- ID1 (inhibitor of DNA binding 1)
- IER3 (immediate early response 3)
- IFI16 (interferon gamma inducible protein 16)
- IGHM (immunoglobulin heavy constant mu)
- INA (internexin neuronal intermediate filament protein alpha)
- ITGA3 (integrin subunit alpha 3)
- JCHAIN (joining chain of multimeric IgA and IgM)
- JUNB (JunB proto-oncogene, AP-1 transcription factor subunit)
- LOX (lysyl oxidase)
- MAFF (MAF bZIP transcription factor F)
- MAP1B (microtubule associated protein 1B)
- MYC (MYC proto-oncogene, bHLH transcription factor)
- NES (nestin)
- NPC1 (NPC intracellular cholesterol transporter 1)
- NR4A2 (nuclear receptor subfamily 4 group A member 2)
- OSBPL10 (oxysterol binding protein like 10)
- PAPSS2 (3'-phosphoadenosine 5'-phosphosulfate synthase 2)
- PAWR (pro-apoptotic WT1 regulator)
- PDE2A (phosphodiesterase 2A)
- PDZD2 (PDZ domain containing 2)
- PHLDA1 (pleckstrin homology like domain family A member 1)
- PXDN (peroxidasin)
- RGS1 (regulator of G protein signaling 1)
- RHOQ (ras homolog family member Q)
- RND3 (Rho family GTPase 3)
- SAT1 (spermidine/spermine N1-acetyltransferase 1)
- SCG5 (secretogranin V)
- SERPINE1 (serpin family E member 1)
- SLC16A3 (solute carrier family 16 member 3)
- SLC38A2 (solute carrier family 38 member 2)
- SMAD3 (SMAD family member 3)
- SNX7 (sorting nexin 7)
- SPTSSA (serine palmitoyltransferase small subunit A)
- STK10 (serine/threonine kinase 10)
- TFAP2A (transcription factor AP-2 alpha)
- THBS2 (thrombospondin 2)
- TLE1 (TLE family member 1, transcriptional corepressor)
- TM4SF1 (transmembrane 4 L six family member 1)
- TMEM158 (transmembrane protein 158)
- TRIB1 (tribbles pseudokinase 1)
- TSC22D1 (TSC22 domain family member 1)
- UPP1 (uridine phosphorylase 1)
- ZFAND5 (zinc finger AN1-type containing 5)
- ZFP36 (ZFP36 zinc finger CCCH-type)

Decreased expression (48):
- SLC7A11 (solute carrier family 7 member 11)
- NEFL (neurofilament light chain)
- FANCI (FA complementation group I)
- PCLAF (PCNA clamp associated factor)
- HSPA1A (heat shock protein family A (Hsp70) member 1A)
- KLK11 (kallikrein related peptidase 11)
- TPX2 (TPX2 microtubule nucleation factor)
- ATP6V0E2 (ATPase H+ transporting V0 subunit e2)
- CTSZ (cathepsin Z)
- SET (SET nuclear proto-oncogene)
- PRKCA (protein kinase C alpha)
- FGFR4 (fibroblast growth factor receptor 4)
- TPD52L1 (TPD52 like 1)
- ALDH2 (aldehyde dehydrogenase 2 family member)
- EPHX1 (epoxide hydrolase 1)
- DEFB1 (defensin beta 1)
- CTSH (cathepsin H)
- IKZF1 (IKAROS family zinc finger 1)
- TCN1 (transcobalamin 1)
- HS3ST1 (heparan sulfate-glucosamine 3-sulfotransferase 1)
- F13A1 (coagulation factor XIII A chain)
- OLFML2A (olfactomedin like 2A)
- CKB (creatine kinase B)
- CEBPA (CCAAT enhancer binding protein alpha)
- CALR (calreticulin)
- SLC4A4 (solute carrier family 4 member 4)
- RPS11 (ribosomal protein S11)
- DMD (dystrophin)
- PRAME (PRAME nuclear receptor transcriptional regulator)
- PTGDS (prostaglandin D2 synthase)
- TSPAN8 (tetraspanin 8)
- HOXC6 (homeobox C6)
- RNASET2 (ribonuclease T2)
- TSPYL5 (TSPY like 5)
- LIG1 (DNA ligase 1)
- SKP2 (S-phase kinase associated protein 2)
- ENPP2 (ectonucleotide pyrophosphatase/phosphodiesterase 2)
- FASTKD5 (FASTK mitochondrial RNA regulator 5)
- KIF20A (kinesin family member 20A)
- SRC (SRC proto-oncogene, non-receptor tyrosine kinase)
- LTF (lactotransferrin)
- CRIP1 (cysteine rich protein 1)
- LIMCH1 (LIM and calponin homology domains 1)
- ZNF586 (zinc finger protein 586)
- CASP2 (caspase 2)
- SPINT2 (serine peptidase inhibitor, Kunitz type 2)
- CDC20 (cell division cycle 20)
- CCNF (cyclin F)
